Organism: Mus musculus
Source: Enrichr library RNAseq Automatic GEO Signatures Mouse
Set type: genes differentially expressed between conditions of a GEO RNA-seq study

Up-regulated or higher (250):
1700025G04Rik, 4921509O09Rik, Acss1, Adamts10, Adamts7, Add2, Adgrl1, Agap2, Agrn, Aif1l, Amotl2, Ankrd16, Hap1, Arhgap33, Arhgef28, Ark2c, Arnt2, Arvcf, Asxl3, B3gat1, BC024139, Bcan, Bcat1, Brf1, Brinp3,
Brsk2, Bsn, Cacna1c, Cacna1g, Cacnb3, Cacng4, Camk1, Cbln1, Ccbe1, Ccdc22, Cd1d1, Cdk11b, Cdr2, Cds1, Cdt1, Celf2, Chrna4, Cirbp, Cmya5, Cntn6, Col5a3, Cracd, Ctnna2, Daam2, Dab1,
Dact1, Dclk2, Ddah1, Dennd3, Dgcr8, Dll1, Dll3, Dmxl2, Drp2, Dpysl5, Dscam, Dscaml1, Dysf, Eda, Efr3b, Efs, Ehd4, Elmo1, Epb41, Epb41l4b, Farp1, Fasn, Fat3, Fat4, Fbn1,
Fbn2, Fbxo44, Fcho1, Fdps, Fem1a, Fmnl3, Gfpt2, Ggt7, Gjc1, Gli1, Gli3, Glt1d1, Gm10654, Gm2897, Gm3383, Gm3468, Gm3739, Gm5466, Gm8113, Gnao1, Gng2, Gpr17, Grb10, Grik3, Grin2c,
H1f0, H2-M5, Haus5, Hcfc1, Hira, Hmcn1, Hmgb3, Igf2bp1, Igsf21, Il20rb, Incenp, Jakmip2, Jph4, Kalrn, Kank4, Kcna3, Kcnc4, Kcnmb4, Kctd2, Lama1, Lemd1, Lrch1, Lrrn1, Lss, Macroh2a2,
Magel2, Mamld1, Map7d2, Mapk11, Mapk8ip2, Mcam, Med24, Mest, Moxd1, Mtbp, Mtcl1, Mylk, Myt1, N4bp3, Nalf1, Ncald, Ncapd2, Nlgn3, Nnat, Nptx2, Nr4a3, Olfm2, Olig2, Otx1, Papln,
Pcgf2, Pcnt, Pde1b, Pdgfra, Pear1, Peli2, Phf21b, Pik3c2b, Pkmyt1, Pla2g3, Plce1, Plcl1, Plppr1, Plxnb3, Plxnc1, Pole, Ppp1r1a, Ppp3r2, Prag1, Prkcg, Ptch1, Ptch2, Ptk2, Ptprd, Rab6b,
Raver1, Recql4, Rftn2, Rgs12, Rimklb, Rin3, Rnasel, Rnpepl1, Ryr3, Sapcd2, Sash1, Scg5, Sec14l2, Sema5b, Septin3, Septin6, Sertm1, Setbp1, Sfrp1, Sh3bp4, Shank2, Shisa7, Slc16a6, Slc1a1, Slc22a17,
Slc29a4, Slc6a11, Slc9a5, Smoc1, Sncaip, Acat2, Sobp, Sox21, Sox8, Sptb, Stard9, Stat5b, Stk39, Stx3, Svil, Syk, T, Tacc3, Tanc2, Tbc1d16, Tcf7l1, Tdrd7, Tead2, Thtpa, Tjp2,
Tk1, Tmcc3, Tmem132e, Tmprss5, Tnnt1, Tnr, Tns3, Traf4, Tshz2, Tub, Ubash3b, Unc13b, Vangl2, Vstm2b, Wasf1, Wiz, Wtip, Zfhx2, Zfp46, Zfp462, Zfp467, Zfp512b, Zfp57, Zfp608, Zfp61

Down-regulated or lower (250):
Lrrc8b, Liph, Pdgfa, Tmeff2, Adgrg3, Ltbp1, Ctsh, Osmr, Pnma8c, Pde3a, Ptpn5, Neurl1b, Tob1, Cpe, Dnah10, Ltbp3, Pygl, Abtb3, Gpd1, St6galnac2, Sbno2, Chst2, Trf, Sat1, Sparc,
Cp, Tspan4, Ppl, Sema5a, Cx3cl1, Prr5l, Jag1, Wnk4, App, Nlrc5, Cacng5, Tfap2c, Ociad2, Tjp1, Anxa2, Palmd, Slc12a5, Ptpn13, Pde2a, Galnt14, Acad11, Slc41a2, Pla2g7, Itgav, Bcam,
Runx1, Lratd2, Negr1, Tgoln1, Alcam, Manba, Ctsb, Gad2, Tafa2, Hexa, Efhd1, Ldb3, Gbp4, Tmem176a, Acot12, Emp2, Angpt2, RP24-560O24.2, Ikzf2, Il6ra, Abhd3, Mgat4a, Col16a1, Aplp1, F3,
Grm3, Ildr2, Cfap54, Dnai4, Fndc3c1, Slc39a1, Scn1b, Fas, Gfra1, Plppr5, Megf11, Tcam1, BC003331, Sned1, Sgpl1, Met, Chid1, P3h2, Gja1, Ptgr2, Tcim, Disp2, Cald1, Npnt, Galnt17,
Steap1, Nceh1, Fbxo32, Scn5a, mt-Atp6, P4ha1, Serpinb8, Rtn4rl1, Abcg2, Zim1, Ermp1, Jak3, Kcnj10, Toporsl, Gm7361, Pyroxd2, Cldnd1, Hpn, Col6a1, Lpin3, Atp1b1, Ank3, Frem1, Wnt5b, Ubxn11,
Wnt7b, Scarb2, Arsa, Epdr1, Sdc2, mt-Nd4l, Scamp1, Cd109, Pgbd5, Olfml2b, P2rx6, Sorl1, Gm43058, Nrn1, Btg2, Rmnd1, Cfap69, Ypel2, Hkdc1, Ndfip1, Thbs2, Pdia3, Oaf, Ednrb, Rgs16,
Il1r1, Lbh, Pcdh9, Pdcd4, Cd38, Tm4sf1, Lrrtm3, Abat, Tnfrsf21, Elapor2, Tmem176b, Prss35, Foxr2, Prrt1, Lif, Disp3, Gabrg3, Igfbp3, BC035947, Itm2b, Tmem59l, Pkp2, Epb41l2, Gcnt4, Lrp1b,
Parp10, Plod1, Cacna1a, Adamtsl3, Htra1, C1qtnf6, Stom, Icam1, Ifi27, Serinc3, Hspb8, Fzd5, Iqgap1, Nrcam, Osbpl6, Pvr, Nipal3, 5031439G07Rik, Gbp9, Chl1, Dbndd2, Tmc3, Trim9, Agt, Cd44,
Sdc4, Bmal2, Thsd7a, Mmp19, Tcn2, Col4a5, Spty2d1, Ctsd, Slc5a3, Hmga2, Nlgn1, Itga3, Inf2, Kazn, Hyal1, Ddx4, 2810459M11Rik, Tlr5, Sgk1, Clu, Bicd2, Parvb, Ptger2, Gria1, Ogdhl,
Angptl2, Sspo, Gxylt2, Cox6b2, Prrx1, Col5a2, Arhgef19, Slc22a4, Zfr2, Entpd5, Shisa6, Adam10, Abca1, Galnt18, Svop, Plcd3, Ccdc162, Mapkapk3, Gm28035, Prss23, Cfap96, Dner, Ankrd12, Osbpl3, Micall2

Set: Seq Fmr1 Npc Fractions GSE121809 1
Study: GSE121809
